Gene list: MAP3K7_knockdown_37_GDS5023
Species: Homo sapiens
Database: Enrichr library Kinase Perturbations from GEO
Study: GDS5023
Set type: genes differentially expressed after knockdown, knockout, mutation or overexpression of the named gene
Resource: http://www.ncbi.nlm.nih.gov/geo/

Up-regulated or higher (300):
ABL1, ACTN1, ADA, ADAM12, ADCY7, ADGRL1, ADGRL3, ADM, ADPRHL1, AGBL4, AHNAK2, AIDA, AIF1L, AJUBA, ANTXR1, AOX1, AP2M1, APLP2, APOBEC3F, APP, ARHGAP1, ARL2, ARPC1B, ARPC2, ATN1,
ATP1A1, BACE1, BAZ1B, BCAM, BHLHE40, BLOC1S6, BNIP3L, BOLA3, C1orf21, C1R, CA12, CABCOCO1, CACNG4, CANX, CAPN2, CAV1, CBX1, CCN1, CD276, CD44, CD59, CDCA4, CDH6, CDK4, CELSR1,
CENPA, CEP112, CEP164, CFAP410, CHDH, CHST11, CKAP4, CKS1B, CLSTN1, CMTM3, CNN2, COL4A4, COLGALT1, CPNE2, CREG1, CRTAP, CSRP1, CTDSP1, CXXC5, CYP2S1, DAD1, DAG1, DAZAP2, DBN1, DERL2,
DHRS3, DLG5, DNMT1, DPYSL3, DUSP7, EFNA5, EFNB1, EGFR, EGLN1, EGR1, EHMT2, EIF3J-DT, EIF4EBP2, EMP2, ESYT2, FADS1, FADS2, FAM13C, FAM8A1, FHOD3, FILIP1L, FLNA, FOSL1, FOXP1, FRMD8,
FSCN1, FURIN, FUT8, FYCO1, FZD1, GABARAP, GLG1, GNA12, GPR135, GPR157, GSR, GUSBP11, H1-4, H2AC21, H2AZ2, H2BC14, H2BC9, H4C14, H4C15, HDAC4, HEXB, HIPK2, HMGB2, HOXD4, IDH2,
IGF2BP2, IGSF9, IL4R, INPP5K, ITGA11, ITGA2, ITGA6, ITGB5, ITM2B, JAG1, JAG2, KANK2, KCNN4, KCTD2, KIAA1549, LAD1, LAPTM5, LDHA, LETM1, LGALS1, LINC00885, LIPG, LMBR1L, LMNB2, LOC100132005,
LOXL4, LRP1, LRP4, LRRC8C, LTBP2, MALL, MANEAL, MAP3K4, MARVELD1, MAST2, MATN2, MCM3, MCM4, MCM5, MCM7, ME1, MFGE8, MLEC, MLF2, MMP14, MMP2, MPP3, MRTFA, MT2A, MT4,
MYADM, NAA60, NCAPD2, NDST1, NET1, NEXMIF, NFIX, NKAIN3, NME4, NPC2, NR2F1, NRARP, NUAK1, OAT, OSTC, PACS1, PCDHB10, PCDHGB4, PCNX2, PCYOX1, PEBP1, PHF19, PHGDH, PLEK2, PLOD2,
PLP2, PMEPA1, PMP22, PODXL, POLE, PPIA, PPP1R13L, PPP2R2C, PRNP, PROC, PRR16, PRR5L, PSMD4, PTHLH, PTMS, PYCR1, RAET1L, RAN, RAP1GAP2, RASD2, RBBP7, RERE, RFC4, RFK, RMI2,
RNF130, RPA1, RPS10, RPS14, RPS18P9, RRAS, RUNDC3B, S100A11, SCARNA12, SDC3, SELENON, SEMA4B, SERPINI1, SFT2D2, SH3RF2, SIGMAR1, SLAIN2, SLC17A6, SLC25A23, SLC26A6, SLC29A1, SLC35F5, SLC38A1, SLC38A7, SLC7A11,
SLC7A8, SLCO3A1, SMARCD1, SMS, SORL1, SPPL2A, SPRY1, SRPX, ST6GALNAC2, STAT5B, STING1, STRA13, STT3A, SURF4, SYPL1, TES, TGFB3, TGFBR2, TICRR, TK2, TLCD3A, TMCO6, TMEM106C, TMEM109, TMEM163,
TMX1, TNC, TNNT3, TNS4, TP53I3, TPM1, TPM4, TRAM1, TSC2, TSPAN7, TUBB, TUBBP5, TUBG2, TYMS, ULK1, USP31, VEZF1, WIZ, YTHDF2, YWHAH, ZDHHC16, ZMYM3, ZNF501, ZNF542P, ZNRF2

Down-regulated or lower (300):
OTUB1, PITRM1, GTPBP6, PEX11A, CARD19, BCAT2, TNFRSF1A, ERBB4, CRYBG2, GMDS, TSPAN14, FLNB, WDR1, H2BC21, SSU72, DUSP5, IGFBP3, COX7A2, NAA10, PTPRF, TMEM167B, YAP1, TRAPPC1, PIGO, FSTL4,
UNC5B, TRPM4, DYRK2, CYSRT1, SMARCB1, GRWD1, GOT2, PCDH1, NUDC, PLXNB2, LYPD6B, MRPL4, EIF3K, PRKD2, LMTK2, CCND1, SH3GLB2, HDAC6, DAZAP1, SCNN1G, KCTD5, DTX4, ZNF593, STUB1, ACAA1,
UQCRFS1, HSF1, MRPL21, URM1, RAB11B, RAB1B, CDH1, CIAO3, EHD4, ZBTB7C, RAB11FIP4, FAM174B, GFOD1, ZDHHC9, TACO1, DCXR, TNFRSF10D, KRT7, ALS2CL, DHCR7, ACSS2, NECAB2, ABCA4, CYB5R3, HID1,
OSR1, AP3D1, ABCA1, PTGER4P2-CDK2AP2P2, AGFG1, EPHA1, CTSD, NADSYN1, BABAM1, ESRP2, MTG2, CAPN5, GDF15, COMMD1, ELOVL1, SPATA20, C6orf132, TBC1D2, ECH1, MAOA, CES1, BBLN, ATP6V1G1, MCRS1, DOLPP1,
SGPP2, AGRN, COX6B1, MDH2, SLC16A5, ATP6V1F, CDK5, LGALS3BP, ADAM32, GSTA2, ALOX5, ENC1, APH1A, ZNF185, LLGL2, TLE5, ALDH1A2, PGK1, FEM1A, GPR65, INSIG1, CSK, SACK1H, GRIA3, TANGO2,
CCT7, LRATD1, MUC1, HEPACAM2, TMEM134, VILL, CCDC71, MAP2K3, TNIP1, SREBF1, MRPS15, UQCRQ, PRKCE, STIMATE, CDC42BPB, HIGD2A, LAMTOR1, GCN1, VPS28, LAMP1, GOLGA3, GRPEL1, G6PC3, UNC93B1, G6PD,
HMGCR, PTGES, DHX30, ADRM1, EEIG1, PRSS22, DYNC1H1, XBP1, ABCC1, LSR, OSBPL7, LTBR, TFE3, REN, EHD1, NRXN3, PITPNM1, PRSS12, SCAMP2, STXBP2, OAS1, TCIRG1, PNPLA2, TFF1, MVP,
PSCA, SQSTM1, FASN, MRPS2, XPO6, NFKBIA, MKRN1, LINC02817, RBM47, MAPK3, BMP3, GALE, GGA3, TTC9, ANXA11, DHRS2, FDFT1, CAMK2G, FGD3, AVPI1, SLC35C1, TSKU, RNF31, SPP1, SLC75A1,
MRPL48, THAP4, PROM2, CTNNA1, SFN, E2F4, CCT3, HBEGF, CHKA, SORD, FABP6, TALDO1, ST3GAL1, HS6ST1, FOSL2, ERBB2, OGDH, SPRR1A, FBRS, WASL, KRT19, KRT8, DALRD3, PCYT2, PLCD3,
SEMA7A, MRPS7, COX5B, NCSTN, HMBS, CYP4F3, RNF213, SRSF4, LGMN, IDH3G, MARCKS, MKNK2, KEAP1, PDCD11, PHKG2, CYP26B1, EIF3D, SAMD4A, PPARD, TOM1, SBF1, SGK1, LRRC47, COTL1, ZBTB7A,
INHBA, ALDH3A1, SLC14A1, VSIR, TNFAIP2, RRP1, VAT1, LPCAT4, TOLLIP, ZNF276, ZNF692, GATA3-AS1, FCRLB, C19orf53, BUD23, RUVBL2, VSIG2, NAGK, ZNRF1, UPK2, CHP1, ELF3, CLUH, PGD, DNAJA4,
PRELID1, HGS, PEPD, ANKRD52, ELMO3, ADAP1, MIER2, BHLHE41, NR2F2, CHMP2A, DPP3, ATP5F1B, HECTD3, EPS8L2, MIDN, VAMP8, TRAPPC2L, CYP3A7, SND1, TOX3, CAMK2N1, DDX49, SHMT2, SLC25A1, EPAS1
